GSE127251 Ucp1-KO 20DegC Mm InterscapBAT
Homo sapiens, Enrichr library Diabetes Perturbations GEO 2022

Study: GSE127251
Set type: genes differentially expressed in disease samples or models against controls
Resource: https://appyters.maayanlab.cloud/#/Gene_Expression_T2D_Signatures

Up-regulated or higher (198):
SMOC1 DOK6 SPAG6 ANKRD37 SAA4 PLAG1 LRG1 CPNE9 ZKSCAN4 FOSB DLK1 PAG1 PPP1R3G PXMP2 FGF16 GRID2 ANO1 CFD GPX8 WNT11 HCAR2 KLHDC9 ANGPT1 CRIP3 LTBP2
AK4 PCLO SULT1E1 NPFFR1 SUGCT HSD3B7 GPR152 FBP1 RNF150 GDF6 COL11A2 ST3GAL6 ATOH1 TDRD12 RBP4 VIL1 HCAR1 HS3ST3A1 MYCL PIK3R1 DISP2 APOC1 NR3C2 LILRA5 LRRC15
ZMAT1 CIMIP2A ARRDC5 EFNB3 SSPN SLC22A3 DGAT2 RASD1 PON1 NTM HIP1R MAGEL2 PCDHB14 DUSP14 GSTZ1 SLC1A3 CAPN11 POPDC2 OTOF RRAGB FMO4 NANP CELSR2 TTC36 MROH7
CHRNB4 MAGI2 STX1B SLC1A5 TTLL8 SLC10A5 COL6A6 SYT14 ACSM5 NTNG1 FAM163B NGFR CNTNAP1 PPP1R1C NHERF4 NMBR TC2N TMEM220 MMD2 HPD COL20A1 RARRES1 FGF14 CNGA4 PARD6G
NAV2 RGMA OPRD1 CBS IRF4 NTSR2 CCDC170 PANX2 NKAPL GJE1 SLC16A5 GLT1D1 NTRK3 SYCP2 SYTL1 PLN SLC37A1 PCDHGA8 KCND2 TMEM132B UCP1 GPX3 PODN TRO PELI3
SAXO4 STAT5A GNMT LRRN4 PFKFB1 MC2R VIM RIPK4 KBTBD13 HMCN1 ASPG UHRF1 IL17RE TJP3 MC3R NAT1 NXNL1 PPL NAP1L5 PRODH PTPRN2 BTC TMPRSS5 RASL12 HAS2
ASCL1 SUOX PYGO1 HSD17B14 AOC3 FDFT1 RIMS2 HEY2 MMP9 CHST8 SYT12 ESR1 GDF5 MC5R GRIK5 ZCWPW2 TMEM102 RERGL PDE1A CDH23 MYO5C ARHGEF40 SVIP SLC2A12 PID1
RGS2 TPTE SUSD5 VAT1L KLF15 WSCD1 TMEM178B SLC16A7 CTF1 ERBB4 ADRA2B KLHDC7A ATL2 MEGF10 CCDC183 TPPP IGFALS BRSK2 AGBL3 PPP1R3C SSC4D NAP1L3 TMEM25
